Gene set: Discovering Mir-26A Targetome Prostate GSE85306 1
Species: Homo sapiens
Database: Enrichr library RNAseq Automatic GEO Signatures Human
Study: GSE85306
Set type: genes differentially expressed between conditions of a GEO RNA-seq study

Up-regulated or higher (250):
ADAM15, ADAM17, ADGRB2, AK3, ANKRD10, ANP32A, ANXA1, APEH, APH1A, APTX, ARL4A, ARSJ, ASF1B, ATP5F1A, ATP6V1A, ATP8B2, ATRAID, BASP1, BDH2, BIRC2, BLCAP, BNIP2, BUB3, C9orf72, CACUL1,
CAT, CD44, CD46, CDCP1, CDON, CDV3, CENPL, CEP41, CLIC4, CLPTM1, CMTM7, CNBP, COMMD10, CPNE8, CRKL, CSE1L, CUL2, CUL7, DDI2, DDX18, DDX21, DEF8, DLGAP5, DNAJC8, DNMBP,
DPH2, DPP9, DSN1, DUSP11, ELK1, ENO1, ERMAP, FAM234B, FANCC, FASTKD3, FBXL20, FBXO9, FKBP14, FLG, FOXM1, FOXO3, FRRS1, FXN, GJC1, GLUD1, GNB1, GNG12, GNPTAB, GOT1, GPAT4,
GTSE1, H3-3B, HDAC1, HECTD1, HLTF, HMGB1, HMGN4, HPS6, ICMT, IGSF8, IL6R, IP6K1, IQGAP1, IRGQ, ITGA2, JRK, KIF3A, KLHDC10, LAMP2, LAS1L, LDB1, LINS1, LRFN4, LRRC37A16P, LRRC42,
LSM8, LYAR, LYPLA2, LYRM4, MACIR, MAOA, MAPRE1, MAPT, MAT2B, MAX, MCM3, MCM3AP, MED28, MED6, METTL17, METTL23, MGAT4A, MICB, MIOS, MOCOS, MPV17, MRC2, MRPL19, MRPS18B, MXD1,
MYOF, N4BP2L2, NCBP3, NCKAP1, NME4, NOP14, NRAS, NXPE3, OSGIN1, OTUD7B, PAAF1, PACSIN2, PAICS, PCYT1A, PDCD6IP, PDIK1L, PEDS1, PHF23, PIGN, PIK3C3, PLEKHA3, PLOD1, POLK, POP1, PPIA,
PPP1CC, PPP1R11, PPP4R2, PRDM2, PRKAB1, PRPF4, PSAP, PSMB3, PSME4, PTPN1, PTPRF, QTRT2, RAB30, RAB3B, RAB5B, RBM6, RFC1, RFC5, RFFL, RHOB, RIC1, RLIG1, RNF14, RNF20, RNF215,
RP11-643G16.4, RP11-673C5.1, RPUSD4, RRM2B, RRP12, RTN3, SARS1, SCAMP2, SDC3, SDCBP, SEC23A, SETD2, SFXN1, SGMS2, SGPL1, SGPP1, SHMT2, SIRT1, SLC25A30, SLC25A32, SLC29A1, SLC35A5, SLC35B2, SLC35D1, SLC35G1,
SLC44A2, SLC7A5, SLX4, SORT1, SPCS2, SRSF11, SRSF9, STRIP1, STRN3, STX6, STXBP4, SUCLA2, TAGLN2, TASOR2, TCEA2, TCP11L2, TES, TGFBI, TIMCC, TMEM129, TMEM263, TMTC3, TP53, TSPAN33, TSPAN5,
TTC27, TUBB, TUBB4B, TULP4, URM1, VPS26A, VPS26C, VPS8, WASH5P, WDR11, WIPI1, XPO5, YKT6, YWHAG, YWHAQ, YWHAZ, ZBTB37, ZC3HC1, ZCCHC4, ZCRB1, ZFAND1, ZMYM2, ZMYM6, ZNF264, ZNF426

Down-regulated or lower (250):
TPI1, FAU, SUMO2, EIF3E, TSPO, BOLA3, MT-ND3, RPL9, H2AC6, TMEM123, H2BC13, RPS17, SCAMP1, RPL39, TRMT112, H2AC21, SMIM30, CTD-3074O7.11, H1-4, COX7A2, MYL6, MMADHC, ADCY9, SRP9, MTRNR2L10,
ATP5PD, H2AC11, MTRNR2L12, MYL12B, HINT1, ATP5F1E, RPL18A, DARS1, RPS11, PRELID3B, RBMX, RPL41P2, PLLP, RPL35, ATP5PB, H3C8, SNRPD2, RPL35A, COX7C, AC010970.2, TMX2, RPS18, MTRNR2L11, TMSB10, SDHD,
RPS26, RPL7, H2BC12L, COX6C, RPL32, MTRNR2L8, MPC2, RPL17, MGAT2, RICTOR, RPL12, SOD1, PSMD8, RPS3A, HIF1A, ACP1, RBIS, RDX, PPP1R2, TPT1, H4C15, LSM1, RPS21, TXN, MIF,
XRCC6, H2AC20, ATP6V1G1, RPS20, RPL23A, MRPL11, UFC1, RPS25, NDUFA6, TIMM8B, SNX6, RPL21, TMED2, TMEM14B, PGRMC1, CXCR5, RACK1, SIAE, HSP90AA1, RPL37, H2BC12, IL6ST, DBF4, GTF2A2, H2BC5,
S100A13, PMS2P2, NHP2, RPL5, TMX1, RPL4, RPL36, MSH2, OVCA2, UQCRH, ZNF281, GAPDH, NAA38, H3C14, H2BC17, POLR2L, ATP5MK, CNN3, RPS8, NDUFA1, H2AC13, NDUFS5, C19orf33, H4C2, RPS27,
MTRNR2L1, RPS23, POLR2K, TMEM14C, RPS3, TOMM5, NDUFA11, DEK, RPL24, PSME1, PSMB4, RPL38, H1-2, RPL6, NDUFB9, VDAC1, H2BC15, RPS5, JTB, RPS15A, H4C14, RPL37A, ZNF75A, ELOB, SERF2,
RIMBP3C, RPS10, TMED7, H4C11, TOMM70, CDK1, NME1, H3C15, TMEM183A, H2AC12, RPL26, PSMA6, RPSA, DYNLL1, RPL10A, ERBIN, RPS4X, PPA1, SNRPG, H2AC8, TMEM256, SLIRP, RPS7, H2BC11, SRP72,
TWF1, BLOC1S1, MT-ND1, RPLP2, H2BC4, CCT3, RPS12, MRPL40, TARS1, COXFA4, NDUFA7, PKN2, PSMA7, PFDN5, CKS2, H3C10, ENPP4, S100A6, SNRPB, H2AC19, OST4, OSBPL10, RPL29, NOP10, H2BP1,
ATP5F1C, RPS4Y1, SNX3, NDUFA13, RPS27A, H2BC8, SLC25A5, MTRNR2L4, ATP5MF, ATP5PO, RPS19, UBA52, RPL23, RPL27, H4C8, OAT, NME2, CCNG1, H3C2, H1-5, H2AC16, H2BC18, UQCR11, RPL31, LYPLA1,
TMCO1, ANXA3, ATP5MG, TRAM1, RAD21, RPL9P8, H4C3, PSMA4, RPS29, CHCHD2, PLCG2, RPS6, RPL34, CCT4, RPS14, TXNDC12, MT-CO2, MTRNR2L6, EEF1B2, COPS9, H2AC14, TMSB4X, FTL, NBN, RPLP0
